Circulating Donors Previously Dengue GSE87505 2
Homo sapiens, Enrichr library RNAseq Automatic GEO Signatures Human

Study: GSE87505
Set type: genes differentially expressed between conditions of a GEO RNA-seq study

Up-regulated or higher (250):
AASS, AC241377.1, ACTR10, AD000671.6, ADD2, ADO, AGBL5, AKT1S1, AKT3, AL023875.1, ANKRD13D, ARID3A, ATG2A, ATN1, ATP5MG, ATP5MK, ATP6V0C, B2M, BBC3, BICDL1, BOLA2, BRD4, BRICD5, C14orf39, C18orf32,
CACNA2D4, CARM1, CASKIN1, CBR1, CBX7, CCDC136, CCDC74BP1, CCDC9, CD34, CD40, CDKN1B, CHAC2, CHURC1-FNTB, CIAO3, CIMAP1B, CNR2, COX7A2, COX7B, CREB3L4, CSF1, CTC-260F20.3, CTC-479C5.12, CTD-2290C23.1, CTD-2550O8.5, CTDNEP1,
D2HGDH, DBP, DHCR7, DNAI2, DNAJB2, DNAJC27, DPM3, DPY19L2P2, DUSP8, EIF5A, ELOVL5, EMD, EML6, EOLA1, EPB42, ERF, EYA1, FGF12, FNBP1P1, FUZ, FXYD1, GALK1, GALNT7, GBP1P1, GDF9,
GGCX, GIGYF1, GPM6A, H1-5, H2AC19, H2AC25, H2BC14, H2BC18, H2BC21, H4C15, H4C5, HLA-A, HLA-DQB1, HMCES, HNRNPL, HS3ST1, HSH2D, ICAM1, IER5L, INO80B-WBP1, IRF2BPL, IRF5, IRGQ, ISCA1P1, ISY1-RAB43,
JUND, KCNJ2, KCNJ3, KCP, KDM6B, KLC4, KLF13, KLHL21, KMT2B, KYAT3, LARP1, LMNTD2, LRRC69, LSS, LTA, LYPD4, MECP2, METTL21A, MGST3, MIDN, MKNK2, MMP24, MMP24OS, MNT, MPLKIP,
MRPL55, MSTO1, MT-CO1, MT-ND6, MTCO3P22, MTND4P24, MVD, MYO10, NACAD, NDUFA3, NDUFB4, NDUFB6, NEUROD1, NEUROD2, NFKBIL1, NTNG1, OR2C3, OTOA, PAF1, PCBP2, PCOLCE, PDE4A, PEF1, PET100, PHF1,
PHYH, PIGN, PNRC1, POLR2K, PPDPF, PPEF2, PPIP5K1, PREB, PRICKLE4, PRR12, PRRG3, PVRIG, RAB12, RARG, RBMS2, RELA, RGS17, RNASEK, RNASEK-C17orf49, RNF121, RNF44, RP11-159J3.1, RP11-211G3.2, RP11-24B13.2, RP11-267J23.1,
RP11-291L22.9, RP11-330L19.2, RP11-354K4.1, RP11-542C16.2, RP11-613M5.2, RP11-731J8.1, RP11-777J24.1, RP5-1187M17.10, RPL17-C18orf32, RPL21, RPL21P33, RPL3P4, RPL5P22, RPS26, RPS26P31, RPS2P4, RPS6KA6, RPSAP48, SAMD11, SDC3, SDR39U1, SDR42E2, SHOX, SLC25A48, SLC9A4,
SMIM11, SMIM29, SMURF2P1, SNAPC1, SNAPIN, SNRPG, SNX22, SOD1P3, SOX11, SOX12, SPATA4, SPTSSA, STK24, SYNGAP1, SYT14, TATDN2, TBC1D3L, TIMM17B, TMEM107, TMEM208, TMEM259, TNFRSF13C, TPRG1, TRAV12-3, TSTD1,
TTC28, TTI2, TTYH2, UBE2E1, UBE2M, UBE2S, UBE2SP2, UBXN11, UQCRB, UQCRQ, VAMP2, VLDLR, WBP2, WDR55, YPEL3, YWHAG, ZBTB22, ZBTB4, ZBTB7B, ZDHHC14, ZDHHC18, ZMYM3, ZNF302, ZNF628, ZNRD2

Down-regulated or lower (250):
ABHD17AP1 AC006014.7 AC006509.7 AC009060.2 AC009302.2 AC009961.2 AC010240.2 AC010733.5 AC013264.1 AC016739.2 AC073055.2 AC104534.3 ACAP2 ACTG1P21 AFF1 AFG3L1P AGPS AHCTF1 ALG5 AMFR ANKRD17 ANKRD36C AP000275.65 AP3B1 API5
APPL2 ARHGEF12 ARHGEF7 ASH1L ATG5 ATXN10 BCDIN3D BCLAF1P1 BLM BLMH BTBD9 CAMK2B CCDC6 CCDC62 CCDC7 CD47 CDKAL1 CEP350 CH17-264B6.3 CHST5 CKAP2L CKAP5 CNOT10 CNOT2 COP1
COX10 CRYBG1 CSNK2A1 CTB-1048E9.7 CTB-63M22.1 CTB-75G16.1 CTD-2017C7.3 CTD-2192J16.17 CTNNBL1 CUL1 CYRIB DDX1 DDX10 DDX5 DHRS4L2 DHX57 DMAP1 DNAJC2 DNM3 DNTTIP2 DTNBP1 ECPAS EEF1A1P1 EEF1A1P11 EEF1A1P14
EEF1A1P16 EEF1A1P17 EEF1A1P19 EEF1A1P22 EEF1A1P24 EEF1A1P30 EEF1A1P42 EEF1A1P5 EEF1A1P6 EFCAB3 EFR3B EIF2B1 EIF4G2 EMB ERBIN ETAA1 FAM204A FAR2P2 FASTKD5 FBXO5 GABBR2 GFM2 GLT8D1 GRM3 GSR
HAUS3 HELZ HMGB1P3 HMGB1P5 HMGN2 HNRNPA1P35 HP1BP3 HSP90AA2P HSPE1P3 IRF9 ITSN2 KAT6B KCTD18 KIAA1328 KIF13B KLHL7 LARP4 LARS2 LONP2 LRCH1 LRIG2 LRRC37A4P LYLDT1 MCM2 MCMBP
MCOLN1 MISFA MPHOSPH10 MRE11 MSH3 MSH6 MTAP MTHFD2P1 MYH9 MYO5A NAE1 NAP1L1P1 NDRG3 NEIL2 NF2 NFIB NGLY1 NOP58 NPM1P37 NSFP1 NUCLEOLIN NUP50 NUP54 NUP93 OSBPL8
PARN PCMTD2 PDCD6IP PDGFA PIAS1 PIF1 PIK3C3 PNN PP2D1 PPIAP31 PPM1N PPP6R3 PRKAA1 PRPF18 PSMD1 PSPC1 PTPN9 RAD52 RANBP1 RBAK RBM17 RBM39 RGPD6 RIOK2 RIOK3
RNASEH2B RNF135 RNF20 RP11-104D3.2 RP11-113I24.1 RP11-163G10.2 RP11-256K7.1 RP11-278L15.6 RP11-286N22.8 RP11-298I3.5 RP11-382N13.1 RP11-408P14.1 RP11-461G12.2 RP11-57C19.2 RP11-603J24.9 RP11-632C17__A.1 RP11-692N5.2 RP11-762H8.2 RP11-84H6.1 RP11-85G20.1 RP11-91P24.1 RP11-94D20.1 RPL12P38 RPL12P4 RPL21P18
RPL21P41 RPL23AP38 RPL23AP42 RPL23AP61 RPL23AP64 RPL23AP73 RPL23AP77 RPL7P16 RPL7P32 RPL7P59 RPL7P7 RPLP0P6 RPS3AP12 RPS3AP22 RPS3AP43 RPS3AP6 RPS6KB1 RPSAP29 RPSAP9 RRAGA SBNO1 SENP2 SETD3 SETX SLC26A2
SMARCA5 SMC5 SNX6 SPAST SPEN SRFBP1 SULF2 TAF3 TAF9B TARDBP TCF12 THAP3 TMEM50B TPR TRIP4 TUT7 TXNIP TYW3 UBBP1 VRK1 WAC WASHC5 XPO4 ZNF622 ZRSR2
